LJP008 HT29 24H-(-)-JQ1-10
Homo sapiens, Enrichr library LINCS L1000 Chem Pert

Set type: genes differentially expressed after treatment with a drug or compound
Resource: https://clue.io/

Up-regulated or higher (30):
CCDC92, C14orf132, TFF1, SCAND1, CYP1B1, SERPINB9, RCAN2, GSN, CHIC2, PHLDA2, CXCL14, PLCB1, ACKR3, HSPA1A, TICAM1, TAX1BP1, ENO1, ATP2B1, H2BC12L, SQSTM1, ITGA6, PRPF4, H2BC12, CCNG2, BZW2,
WDTC1, TCFL5, RPS4Y1, PRKAR2B, CALM1

Down-regulated or lower (37):
TPSAB1, STEAP1, CCND1, CASP10, TMEM45A, NR2F2, C7, PXMP2, TPSB2, BCHE, C3, ITGAE, E2F2, EPCAM, NT5E, IFITM1, GATA6, CCND2, RBP1, DHCR24, EMP1, GPRC5A, NUSAP1, ZIC1, S100P,
FAS, ADH1B, LOXL1, RGS2, CXCL8, TFRC, RGS1, CCN1, TSPAN4, XIST, KRT4, CEACAM6
